Experiment: FOXP1 KD HUMAN GSE51382 CREEDSID GENE 1435 DOWN
Species: Homo sapiens
Database: ChEA3 benchmark signatures
Content: genes that go down after a single transcription factor is knocked out, knocked down or overexpressed (GEO study)

Genes (350):
TMEM14C, NAMPT, AK3, COPS5, ATP8B1, P2RY8, DUT, ARHGAP17, MNDA, PFN1, TOP2B, SNRPA1, CCNI, ANKRD36B, OST4, SERINC5, NFKBIZ, LAP3, FOXP1, RFTN1, PDCD4, BCL2A1, SGPP1, LSM6, VPREB3,
IER5, ZCRB1, CNBP, RPL29, HMGN3, ATP5PB, CYFIP2, COTL1, MTHFD1, HIGD2A, NDUFA3, LAPTM5, RCSD1, MOB1A, OCIAD1, DLGAP5, FCRLA, NCF2, HLA-A, EFR3A, COX7A2L, RPS8, NPM1, MORF4, DPM1,
TXN, CCNG2, EIF4H, KMT2E, BANK1, TKT, SUMO2, CMBL, TXNDC5, SLTM, CYTOR, COX7C, MRPL3, ATAD2, TATDN1, CD24, SEC61G, MYC, SEC62, POLR2J2, CRYZ, GPR160, LYPLA1, STARD4, ZCCHC7,
PTPRC, ISOC1, RPL7A, GLRX, SDHAF3, ACTB, ABHD3, PLIN3, RPL21, FDFT1, CDCA7, DDX47, THOC3, LTA4H, CBX3, MS4A1, MXI1, CYTIP, SCAF11, NBPF15, CSK, ATP5MC3, RNF113A, UCP2, SLA,
NDUFV2, AGL, SDHAP1, MCM3, HSP90B1, DCAF6, ARPC1B, PIM3, FTH1P5, CHI3L2, TOP1, NDUFS2, TTF2, GOT2, IGHG3, CD36, NUDT19, BNIP3, ABCE1, RPS14P3, ACTL6A, BTK, SH3KBP1, ZNF721, CPOX,
PSMA6, LSM14A, PPIP5K2, PSMB9, ZNF217, TMSB10, RPL19, GNG10, PGAM1, SERPINB9, NSMCE1, CLIC1, ALDH5A1, C2CD5, LUC7L3, PLAC8, ADD3, COX5A, SNRPF, PSME2, CHL1, SMS, MCM5, SLC25A5, GPX1,
PABPC4, UQCR11, BTN3A2, TUBA1A, TCL1A, ABRACL, GPR18, SHCBP1, CT45A3, RPS3, ATP5F1B, RPS28, NACA4P, RACGAP1, DCUN1D5, GTF2H3, NBPF9, RASEF, RPL3, ITGA4, TPRKB, MT-ATP6, ZNF367, ATP5ME, CD52,
MT-ND4, MACROD2, NUCLEOLIN, LYN, IGF2BP3, POLR1D, TNFAIP8, NDUFS5, RBX1, CIAO2A, ELL3, PXK, ARGLU1, GNL2, MZT2B, GMFG, EZH2, PGF, APOBEC3B, CTSH, BIRC6, RUBCNL, SLC25A32, SCP2, EIF4A3,
ID2, UQCRH, MT-CO3, RPL36, SYPL1, GAS5, EIF1AX, CD72, DHRS9, GSTP1, ANP32B, ATP5F1E, HSD17B7, FBL, PDLIM1, ARL6IP5, HNRNPU, RPL5, BTF3, ARPC3, TRIM22, SDHD, ID3, CCDC152, TMEM258,
OSBPL9, FAR2P2, SF3B1, SNHG6, RESF1, DBF4, EIF3F, TSTD1, GPM6A, PABPC3, ISG20, CCNB1IP1, ZNF611, SRSF11, RPL14, HLA-C, SORL1, KGD4, BACH2, PPP1CC, ATOSA, DDIT4, PRKAR1A, TMEM243, CD81,
TCERG1, GOLGA8H, PKIG, CHCHD2, ARHGDIB, SEC61B, CYC1, ERP29, FAM111B, SLC25A6, EBF1, ZC3H12D, MT-ND3, TAF1D, ATOX1, PLEKHF2, C1QBP, ZFAS1, PJA2, UBXN2A, MRPS24, NCF1, PSMB8, MICU2, XRCC6,
CD48, EVI2A, LAPTM4A, NAP1L1, FCGR2B, MCM2, GTF2H2B, PDE4C, PRR11, SNX18, DCAF12, ADSL, SNHG1, GPR183, IGKC, RPAP3, EEF2, NCF1C, NPIPB5, FTH1, PAIP2, RPL7, RPS2, RTN4, TUBA1C,
GTF2IP1, SEC11A, MSMO1, SMG1, SEC31B, MALAT1, FBXW12, GATM, ATP2B1, FUBP3, CXCL10, ATP5MC2, UHRF1, MGST1, CORO1A, PLEKHA2, MITD1, NAA50, ABCA6, EIF2S3, MZT2A, ERBIN, HMGB1, SNRPD1, NPTN,
PHF6, VAMP8, PDE7A, UBA3, NSUN2, CFL1, CAV1, EBPL, LUZP6, NT5C3A, PARP1, STT3A, EIF1B, CRYBG1, SNHG19, ZRANB2, NUP88, EPB41L4A-AS1, RPL9, ZNF160, SRP14, PALM2AKAP2, ZNG1F, HNRNPA1, CCND2
